Organism: Homo sapiens
Source: Harmonizome dataset Carcinogenome Chemical Perturbation Carcinogenicity Signatures
Set type: small molecule perturbation
Association: gene-small molecule perturbation associations by differential expression of gene following small molecule perturbation
Measurement: gene expression by L1000 assay

Increased expression (228):
UBE2L6, FOXO4, CBR1, DNM1, MLLT11, PLA2G15, ST3GAL5, ALDOC, UBQLN2, MYC, TCEA2, HMG20B, CDPF1, LGMN, H2BC12, MAP7, PPARG, CARMIL1, SKIC2, MVP, STX1A, TIMP2, ABHD6, CEBPZ, ABHD4,
DUSP6, DFFA, PRR15L, NUCB2, POLD4, GNAI2, ANO10, PRKCD, EGR1, USP6NL, HMOX1, P4HTM, FCHO1, GFOD1, ZMIZ1, AARS1, NUDT9, STK10, TMEM50A, CCL2, INTS3, BNIP3L, DNAJB2, TBPL1, HSPA1A,
ID2, CXCL2, PTPN12, LCN2, SHC1, DIPK1A, BAMBI, NIT1, TXNRD1, ADAM10, STXBP1, CTSL, RPS6KA1, EPN2, STXBP2, TAC4, PSMB8, H2AC6, FAT1, CGRRF1, CCND3, DDB2, CCDC71, VPS28, CDR2L,
TRIB1, THSD7A, GATA3, CRABP2, GPR162, GJA4, FPGS, ATP11B, CALM3, FRMD4B, TWF2, IGFBP3, DRAP1, BACE2, VAT1, BBC3, TBC1D15, DENND2D, AMPD2, CLPX, GSTZ1, IER3, DYNLT3, TNFRSF21, CNPY4,
GATA2, LSR, RAB3A, IQCC, NPDC1, APBB1, ZDHHC6, INPP1, CYCS, CELF3, CCP110, ARFIP2, ELAVL3, IKZF1, DACH1, PPARD, ENPP4, S100A11, DAG1, USB1, P4HA2, CYB561, COG7, FABP2, TNFRSF13B,
GRN, MYCT1, LIG4, ZNF646, GNB5, UNC93B1, PROCR, IGF1R, KIAA0319, SH3BP5, RSU1, KLHDC2, BMP4, VGLL4, TIPARP, RTN2, DHRS7, TPPP, KLHL24, EID1, MAPK3, HLA-E, SLC50A1, HIF1A, MMRN2,
LGALS1, PRCP, FBXO2, VPS37B, SNX7, PTPN1, ADGRL4, ABCB6, TERF2IP, COL1A1, ADGRG1, OCEL1, KIF5C, HABP4, CYTH1, NCOA3, SFXN3, GPATCH8, DNM3, TM4SF20, AKR1C3, RYBP, CYP2A13, APH1B, OSR2,
STUB1, HDAC7, XPNPEP1, SYNGAP1, NME7, IGF2R, ARAP1, RPA3, ARHGEF3, PHF1, TM9SF2, CAMLG, ADAP2, TARS2, TNFSF12, MCOLN1, ACP5, ADAR, CXCL5, BCKDK, FAM110D, HDGFL3, MAGEH1, TRAPPC6A, PCSK1N,
ZBTB22, PAIP2B, SCAMP5, SSH3, VAMP4, CLDN6, CSNK1E, DNAJB1, ADAMTS5, RNF13, TMSB10, MAPK8IP2, EFNA3, ERCC5, DHX40, TUBB6, H1-2, PCM1, DNAJC15, CDH5, MMP2, NALF1, CAP1, GRIA2, AMDHD2,
TDRD7, MUC13, MNAT1

Decreased expression (274):
SLC5A6, TCERG1, PGM1, CD320, PLEKHJ1, ADI1, PSMG1, RPIA, STAMBP, SUV39H1, CCNA2, KEAP1, TCTN1, TLCD3A, POLE2, MELK, DNAJA3, LOC124907782, UBE2C, FOSL1, FAIM, CNDP2, CDK1, TATDN2, CRELD2,
GTPBP8, RRAGA, NUP85, STAP2, SPAG7, NNT, SACM1L, NFKBIA, CHEK1, SOAT2, MRPS2, ISOC1, PLK1, PLOD3, TRIB3, SCCPDH, DERA, CCNB2, BDH1, ECH1, NGRN, MRPS16, PCBD1, TMEM109, MYBL2,
LRRC41, ITGAE, CDK4, ZW10, NUP62, RFC2, PPP2R3C, CDC25A, MSRA, SLC35B1, RCC1L, PROS1, DDX3Y, CASC3, SLC35F2, FOXM1, ICAM3, RPS4Y1, TM9SF3, TOR1A, LRIG1, YKT6, PUF60, KIF11, HADH,
POLA2, NUP88, KIF14, EXO1, FBXO7, BUB1B, PCK2, PCCB, FANCG, CASP7, CHAF1B, DCTD, BIRC5, XRCC3, LDHD, RBM15B, LSM6, CDC6, POLR2I, CPNE3, TPM1, ACAA1, TSEN2, IDE, SMC4,
AURKA, HMGCS1, RFC3, POLD1, RXYLT1, PCNT, TSPAN6, HMGCR, TMEM97, CCNB1, NEIL3, RWDD2B, ACOT2, SHMT2, DNM1L, ZBTB35, TROAP, KRCC1, DCK, MDN1, GYS1, ATF5, CDT1, TIMELESS, IGHMBP2,
OXCT1, TTK, STIL, MCRS1, MAPKAPK5, CHAF1A, THOC1, MLYCD, FBXO5, MAP4K4, ELAC2, CDCA8, HLA-DOB, KLHL21, CEP55, CHURC1-FNTB, PHF2, NCAPD3, ZBED1, DPP3, TFDP1, MCM10, SNRNP25, NCAPH, ANAPC1,
MRPL19, PIP4K2B, ZNF586, ATXN10, ITGB5, EIF5, MAD2L1, SPAG4, HMGA2, TOPBP1, LOC100652777, NSMAF, NDC80, ASF1B, RFC5, GINS3, GPR27, SPDL1, ATP9B, BARD1, IDH1, TERT, TSSC4, MTA1, GTSE1,
GINS2, PLK4, DBF4, ZNF282, NSD2, KCTD15, HSD17B11, VBP1, MTMR2, CAPN15, POLR1A, TUBGCP5, RELB, KIF18B, POLR3K, GNAS, TIMCC, DENND4B, HJURP, KIF15, NUBP2, POLE, PROSER1, MOK, SUMF2,
NT5DC2, RNASE7, ST6GALNAC2, CYREN, RAD54L, POLA1, ERCC6L, HYOU1, USP39, PARP1, AKT1, LANCL2, SKA1, DTL, TIMM9, HMMR, PIEZO1, KCNK2, SHCBP1, COL2A1, FAM174C, TARBP2, HDDC2, RBM14-RBM4, DHFR,
POLDIP2, MYL3, NCK2, E2F8, MRPL39, GNPDA1, KIF4A, CHST10, NCAPG2, HAT1, PHKA1, ANKRD44, ENOSF1, SEH1L, POLK, ZC3H14, BLM, MLST8, CAPN3, EPB41L2, RFWD3, NIBAN1, FASN, BCL7B, CENPA,
ASPM, POLR1G, DSCC1, VCP, SLC25A38, USP22, TYK2, THOP1, TRPV4, AUNIP, BORA, ASCC3, DEPDC1, TARBP1, HACD1, GTPBP6, GINS1, MTHFSD, TDP1, NEMP1, PPIE, DLGAP5, FEN1, SPC25

Gene list: CRCGN010_HEPG2_24H:K11
vorinostat 1.25 um perturbation at 24 h in HEPG2 (Carcinogenome)
